# CPC005 MCF7 6H-digitoxigenin-10.0

Organism: Homo sapiens
Source: Enrichr library LINCS L1000 Chem Pert
Set type: genes differentially expressed after treatment with a drug or compound
Resource: https://clue.io/

Up-regulated or higher (73):
- AASS (aminoadipate-semialdehyde synthase)
- ADAMTS7 (ADAM metallopeptidase with thrombospondin type 1 motif 7)
- ADCYAP1 (adenylate cyclase activating polypeptide 1)
- AKIRIN2-AS1
- AKR1A1 (aldo-keto reductase family 1 member A1)
- AMACR (alpha-methylacyl-CoA racemase)
- APOA1 (apolipoprotein A1)
- ARHGAP19 (Rho GTPase activating protein 19)
- ARID3B (AT-rich interaction domain 3B)
- ARID5B (AT-rich interaction domain 5B)
- ATG12 (autophagy related 12)
- ATP1A1 (ATPase Na+/K+ transporting subunit alpha 1)
- ATP2B1 (ATPase plasma membrane Ca2+ transporting 1)
- BAG4 (BAG cochaperone 4)
- BHLHE40 (basic helix-loop-helix family member e40)
- BUB1 (BUB1 mitotic checkpoint serine/threonine kinase)
- C1QA (complement C1q A chain)
- C1QB (complement C1q B chain)
- CACNG4 (calcium voltage-gated channel auxiliary subunit gamma 4)
- CACNG5 (calcium voltage-gated channel auxiliary subunit gamma 5)
- CALU (calumenin)
- CAPN10 (calpain 10)
- CARMIL1 (capping protein regulator and myosin 1 linker 1)
- CCDC6 (coiled-coil domain containing 6)
- CCKBR (cholecystokinin B receptor)
- CCL19 (C-C motif chemokine ligand 19)
- CCND2 (cyclin D2)
- CD81 (CD81 molecule)
- CEP104 (centrosomal protein 104)
- CFH (complement factor H)
- CHD8 (chromodomain helicase DNA binding protein 8)
- CLEC10A (C-type lectin domain containing 10A)
- COL10A1 (collagen type X alpha 1 chain)
- COL1A1 (collagen type I alpha 1 chain)
- CR2 (complement C3d receptor 2)
- CTRL (chymotrypsin like)
- DDAH1 (dimethylarginine dimethylaminohydrolase 1)
- DDX10 (DEAD-box helicase 10)
- DGCR11 (DiGeorge syndrome critical region gene 11)
- DPYSL4 (dihydropyrimidinase like 4)
- ELAC1 (elaC ribonuclease Z 1)
- ENSA (endosulfine alpha)
- EXOG (exo/endonuclease G)
- FAM234B (family with sequence similarity 234 member B)
- GFAP (glial fibrillary acidic protein)
- GMFB (glia maturation factor beta)
- GPR137 (G protein-coupled receptor 137)
- HNF4G (hepatocyte nuclear factor 4 gamma)
- IER3IP1 (immediate early response 3 interacting protein 1)
- IGSF9B (immunoglobulin superfamily member 9B)
- ITGA4 (integrin subunit alpha 4)
- ITGB2 (integrin subunit beta 2)
- KLF9 (KLF transcription factor 9)
- KRT5 (keratin 5)
- LAP3 (leucine aminopeptidase 3)
- LARP1 (La ribonucleoprotein 1, translational regulator)
- MIA2 (MIA SH3 domain ER export factor 2)
- NEMP1 (nuclear envelope integral membrane protein 1)
- NOTCH1 (notch receptor 1)
- NPR2 (natriuretic peptide receptor 2)
- NPRL3 (NPR3 like, GATOR1 complex subunit)
- ODAD2 (outer dynein arm docking complex subunit 2)
- POU5F1P4 (POU class 5 homeobox 1 pseudogene 4)
- PPP2R5B (protein phosphatase 2 regulatory subunit B'beta)
- PPP2R5C (protein phosphatase 2 regulatory subunit B'gamma)
- PTPN22 (protein tyrosine phosphatase non-receptor type 22)
- SLC30A3 (solute carrier family 30 member 3)
- SPAG7 (sperm associated antigen 7)
- TBC1D1 (TBC1 domain family member 1)
- USP14 (ubiquitin specific peptidase 14)
- UTP14A (UTP14A small subunit processome component)
- WASHC5 (WASH complex subunit 5)
- ZC3H7B (zinc finger CCCH-type containing 7B)

Down-regulated or lower (57):
ACAA1 ADD3 ALDH18A1 ALPK3 ALX3 ANKRD2 C3 CD24 CEACAM7 CENPC CTSD DOCK6 EML3 EPB41L4B FAT2 FBLN5 FBXO2 FGF14 GABPB1-IT1 GAS2L1 GPX1 GUCY1B1 HOXA10 HTR3A IPO13
KXD1 LHX1 LPGAT1 LSS LYRM1 MNAT1 MPC2 NOSIP NPEPL1 NRAS NT5DC2 PAK6 PLP1 PLXNA1 POLR3F RFC2 RFPL2 RPL18 SIKE1 SLC19A4P SLC22A1 SLF2 SOD2 SPINK2 SPPL2B
SRC SRGN SSTR3 TIMELESS TRPM3 WASHC3 WASHC4
